Gene set: Dgcr8 KO mouse GSE16923 sample 1456
Species: Mus musculus
Database: Enrichr library Gene Perturbations from GEO
Study: GSE16923
Set type: genes differentially expressed after knockdown, knockout, mutation or overexpression of the named gene
Resource: http://www.ncbi.nlm.nih.gov/geo/

Up-regulated or higher (440):
Trpc6, Myo1b, Pde1b, Sp110, Plekhh1, Rbbp6, Syde1, Flrt2, Mir29b-1, Rapgef4, Hspb8, Arhgef3, Gm5891, Hp1bp3, Tubb2a, Gucy1a2, Adap1, Acox1, Fndc3b, Gm4567, Aspa, Tmem229b, Tmem92, Nxt2, Mir92-1,
Lncpint, Cpe, Fat2, Mir19b-1, Ccdc141, Mir433, Mir30d, Mir127, Ephx2, Pik3cb, Ctnnd2, Lmo7, Lima1, Dennd1b, Tspan32, Mir302d, Gss, Ptgs2, Cdh2, Fstl1, Plce1, Mir543, Igfbp7, Mcf2, Stat1,
2410137M14Rik, Trim5, Mir136, Cd3g, Sparc, Dennd4c, A2m, Hcfc2, Elk4, Mir376b, Dstyk, Zbtb10, Akt3, Serping1, Mir20a, Tubb2a-ps2, Alpl, Camk2n1, Mir181c, Plin2, Hexb, Cd24a, Susd1, Prss35, Dock5,
Anxa2, Rhob, Mir106a, Dmrtc1c2, Mir496a, Zbp1, Mir16-2, Mir29a, Lix1l, MARC2, Idh2, Hormad1, Msantd5f10, Mir154, Myof, Pip5k1b, Sfxn3, Zyg11a, Kirrel1, Ptprj, Trps1, Gm13043, Gsdmd, Nfib, Eif1ad15,
AI464131, Galnt6, Mir23a, Vax2, Aox3, Dennd2b, Fcgrt, Mir15b, Nipal2, BB287469, Rnf13, Vim, Mir298, Pla2g7, Mir182, Zhx1, Klf2, Fcgr2b, Mov10, Crtap, Smc1b, Mir191, E030011O05Rik, Me1, Nefl,
Gpc3, Arhgef18, Mir18, Skida1, Ankrd52, Napsa, Igk-V4, Alyreffm10, Rbl2, Bmi1, Ninl, Tnfrsf21, Atrn, Mir101a, Mir24-1, Tbx3, Mir30b, Tnfrsf8, A930004D18Rik, Zscan4b, Mir296, Nfkbia, Mir92-2, Sgms2, Kdr,
Gstm1, Mir367, Itgav, Irak3, Slc35b4, Otx2, Ckb, Rnf125, Tubb2b, Cd109, Tmem64, Cfap206, Reep1, Clock, Sorl1, Igfbpl1, Tmem106a, Pkhd1, Gbp4, Gramd1b, Lrpap1, Tead4, Ddx60, Cep55, Mtr,
Mir34a, Mme, Acoxl, Pknox2, Nid1, Fzd6, Baz2b, Zeb1, Pvr, Lxn, Spopfm2, Plscr2, Mir106b, Ankib1, Adgrf5, Ostm1, R3hdml, Zbtb38, Mgat5, Ttll6, Mbd2, Ly75, Mir301b, Mir377, Speer8-ps1,
Scrn1, Cpn1, Adgre5, Tdpoz3, Pcolce2, Adam9, Mir30a, Rnf213, Lamp2, Ebp, Erlin1, Mppe1, Cltb, Cds1, Mir222, Mir19b-2, Klk10, Casq2, Duxbl1, Ephx1, Pfn2, Dnajc6, Il13ra1, Megf11, Chic1,
Adgrg6, Mir434, Dpp4, Lefty1, Gpc4, Acsbg3, Tdpoz8, Tek, Pink1, Pnma5, Aff1, Tnrc18, Rnf128, Ddc, Mir302c, Cfh, Mir27b, Slc25a20, Apom, Ccpg1, Hhip, Clca2, Tbc1d25, Irf9, Xaf1,
Cfp, Tuba3a, Tcstv2c, Ncam1, Itgb1bp1, Saa3, Tapbp, Erbb3, Prdm14, Hck, Sgk3, Fkbp6, Mir17, Mir16-1, Plagl1, Sema5a, Ei24, Fam120c, Jam2, Slc6a1, Mir23b, Adam10, Apcdd1, Mir130a, Meis2,
Ddhd1, Mtus1, Pde4d, Mir302b, Jak2, Atp9a, Mir181b-2, Dazap2, Zc3hav1, St8sia1, Mir93, Lonrf2, Fgd4, Map3k5, Ash1l, Slc6a15, Hipk3, Rab11fip5, Dusp14, Pla2g4e, Oas2, Mir134, Mir124a-1, Prr11, Sh3pxd2a,
Syne2, Tgtp1, Krt17, Mok, Sypl2, Efhb, Ddr2, Aebp2, Mir27a, Phf21a, Wdfy3, Zfp367, Pltp, Zfp148, Mir708, Smyd1, Fry, Cdkn1a, Rec114, Sh3rf2, Oas1a, Atl3, Dcdc2a, Ago1, Phlpp2,
Mirlet7a-1, Vaultrc5, Mir376a, Nipsnap2, Cachd1, Mirlet7d, Plet1, Papolb, Tex11, Calcoco2, Cdhr1, Dglucy, H2-M5, Ap3m2, Serpinb6c, Fxyd6, Mir485, Rims2, Glis3, Grin1, Pabir2, Pramel39-ps, Kank4, Sfrp1, Tenm4,
Porcn, Cd55, Serpinb9b, Ceacam1, Mir183, Dnajb9, Eif1ad7, Efhd1, Susd2, Ugdh, Nmi, Mir15a, Lonrf1, Coro2b, Parva, Cnot6l, Prickle2, Htra1, Mirlet7g, Mir301, Tmem123, Mir19a, Aldh1b1, Prex2, Mir495,
Stom, Ncoa1, Cerkl, Irak2, Pramel52-ps, Erap1, Frmd3, Cpt1a, Ccnd2, Mir679, Lefty2, Eea1, Mir300, Fetub, Emp1, Cdk19, 1810010H24Rik, Fez1, Pof1b, Plscr1, Gprc5a, Acsf2, Zic2, Il2rg, Slc5a1,
Mir382, Rsph1, Rsph4a, Mir20b, Pramel19, Zfp951, Prr13, Sohlh2, Mir541, Kit, Mir409, Smim14, Mir302a, Rreb1, Notum, Mir103-2, Zfp229, Ccdc73, Plekha2, Mir221, Styxl2, Dpysl3, Egfl6, Pdgfc, Lamc2,
Kank2, Manea, Arhgap26, Rtl1, Tbc1d8b, Mir369, Lats2, Msln, Aqp3, Mir412, Rps6ka5, Syndig1, Mir96, Mir410, Eef2k

Down-regulated or lower (160):
Zc4h2, Plcg2, Arrb1, Fkbp11, Gm3500, Gcsh, Pgap1, Ca4, Crbn, Bcl6b, Itga3, Gtpbp10, Timm8a1, Gm9927, Gm5796, Etv4, Dusp6, Gm2897, Hdx, Rasgrp2, Peg10, Eif2s3y, Gm10409, Atp1a3, Rangrf,
Slc40a1, Bex1, Serpine2, Gm3002, Naprt, Ykt6, Map7d3, D830030K20Rik, Asphd2, Cdkn1c, Cacng7, Gap43, Nt5dc2, Errfi1, Akr1e1, Atox1, Efs, Satb1, Bex4, 2610042L04Rik, Rab25, Gm3558, Armcx2, Slc38a4, Gm10406,
Gm3636, Arhgef25, Calml4, Zfp931, Traf4, Gm2237, Sfmbt2, Tagln, Uty, Socs2, Tspan6, Rhd, Bmp4, Gm3642, Cthrc1, Klf12, AU015836, Dppa3, Pla2g1b, Fam111a, Cnn2, Krt18, Acot2, Ap1s3, Sema6a,
Tfpi, Tomm5, Tfam, Dnmt3b, Tcf15, Flnc, Srl, Kirrel2, Klhl13, Krt8, Dnmt3a, Epha1, Dusp4, Ctsc, Nip7, Usp44, Tdrd5, Gm5797, Usp26, Smarca1, Mal2, Gm3667, Eef1akmt1, Gm5458, Stk26,
Cgn, Lgals1, Tex15, Fblim1, E2f8, Gm8050, Steap1, Dab2, Bspry, Fndc3c1, Tmem54, Dctpp1, Elovl4, Acsl4, Prps2, Rapgef5, Myc, Rragb, Tspan7, Gldc, Lin28a, Grb7, Khk, Mrpl20, Slc1a3,
Slc23a1, Polr1has, Crip2, Gm3696, Clcn5, Vrtn, Ap1m2, Gm3739, Cubn, Cldn6, Plac8, Rhox5, Rbm47, Ccdc124, 2010204K13Rik, 2610528J11Rik, Gm10340, Clgn, Nrk, Pi4k2b, Dusp9, Notch3, Gja1, Pkp2, Pim2,
Cysltr1, Acta2, Kdelr3, Gm3020, Tprkb, Igf2, Phlda2, Lef1, Ydjc, Hmgn5
